Gene set: CRCGN012_HEPG2_24H:J19
Species: Homo sapiens
Database: Harmonizome dataset Carcinogenome Chemical Perturbation Carcinogenicity Signatures
Description: ethyl 2-{(3z)-6-(ethylamino)-3-[(z)-ethylimino]-2,7-dimethyl-3h-xanthen-9-yl}benzoate hydrochloride 20.46 um perturbation at 24 h in HEPG2 (Carcinogenome)
Set type: small molecule perturbation
Association: gene-small molecule perturbation associations by differential expression of gene following small molecule perturbation
Measurement: gene expression by L1000 assay

Increased expression (942):
DNAJB2, CHMP6, CDPF1, H2BC21, HERPUD1, GFOD1, HSPA1A, KIFBP, TIMP2, TXNRD1, ABHD4, TIPARP, SHB, SQOR, CTSL, SOX2, EGR1, BZW2, FOSL1, PPP1R13B, BAG3, PAF1, INPP1, NFKBIE, KLHL21,
TESK1, SMIM40, UBE2L6, SOCS2, NOTCH1, CDK7, GADD45B, TRIB3, TENT4A, CAPN1, HSPB1, PMAIP1, H2BC12, GHR, LCN2, HSPA1B, PLA2G4A, TCEA2, CAB39, DNAJB1, ETS1, GNAI1, GADD45A, IFNAR1, MMAB,
LYN, TBPL1, HTRA1, ARHGEF2, EDN1, DDIT4, PTK2, ALAS1, KHDC4, TERF2IP, IL1B, HSPA6, IGF1R, SH3BP5, GOLT1B, TSC22D3, IGF2BP2, CCL2, TRAPPC6A, UBQLN2, GRB10, ATP11B, ARL4C, IPO13, PIK3CA,
NFKBIA, EPN2, CIAO3, NUP58, SLC38A12, PTK2B, TERT, BAMBI, NPDC1, ATP6V1E1, SPSB1, RFNG, KAT6A, TP53BP2, PLP2, PPP1R15A, SMNDC1, IER5, PMM2, CD9, TES, RELB, PRKCD, NMU, TICAM1,
CAMTA2, DNMT3A, CDC42EP1, CNPY3, PPRC1, MSRA, SLC27A3, MAP1S, SYNGR3, FUT1, FRS2, FOXJ3, YIPF3, BIRC2, CEBPD, CAMSAP2, LIN37, STX1A, NR1H2, SMAD3, KITLG, SH2B3, PTPRK, KDM5A, PRKX,
DOHH, RUSC2, BEST2, MEAK7, CHAC1, FABP2, LARP6, SERPINB2, FOS, CAB39L, APOBR, CHIC2, KIAA0513, ZMIZ1, MICALL1, LOC128125814, EXOC6B, PRR15L, FOXO3, HSPH1, GRB7, ZNF557, MEST, NVL, SIRT1,
RIPK4, JUN, MOCS1, TBC1D15, MAFF, PFKFB3, ERC2, POLR1D, ARNT2, JMJD6, PI4K2A, PLK3, MACO1, HIVEP1, CTNND1, RAB21, IL4R, ZNF34, SLC75A1, ANO1, EN1, AKAP13, FGFR2, PPARD, N4BP3,
FAIM, NGRN, IFRD1, TLN1, IL5, HSP90AB1, ST3GAL5, PDE5A, ZNF225, BUB1B, WIPF2, FOXD1, MMP1, CTSD, TUFT1, NKRF, CYP26A1, SARS1, DOCK3, GJD3, TGFB1I1, EXD3, EDEM1, MAD2L1BP, UPP1,
GFPT1, ZFP36, RND1, MYBL1, ARC, CPSF4, FOXO4, WBP2, IKZF1, CYSLTR1, PARP6, KDM6B, TMEM184B, EPN3, JOSD1, CCSER2, MED15, NDEL1, TMEM156, GTPBP2, MAP7D1, CAVIN1, RALA, PDGFA, TOMM34,
ITGA5, BYSL, UNC13A, STK10, CEP170B, ROBO3, MAGIX, ZNF141, TFAP2A, RASAL2, IL11, SORCS3, RGS20, DNAJB4, TAF4B, NGFR, MTHFD2, SHROOM2, PDE6H, RGCC, RBM41, ALKBH1, GDI1, BCAR3, PRKAG2,
GTF2B, ACTN4, ITFG1, CASK, RB1CC1, SPINT1, PDE9A, CEBPZ, RGPD1, CNOT4, ZNF155, DNAJB9, ANKRD11, WBP4, SUPT5H, CCDC144A, ARHGAP22, ERCC5, MBNL1, MCOLN1, FZD1, FBXL12, BAZ1B, SUPT6H, TNIP1,
H2BC17, ADGRG1, MAMLD1, FRMPD4, PTPN14, MMP13, CPEB3, GPC1, TRIB1, CDIP1, TLR3, GALR1, ANKRD10, SMURF2, TAF13, CSNK1E, BSN, CSGALNACT2, ATF3, SLC20A2, AMOTL2, NACAD, MYO5A, TUBB6, GNL2,
RNF115, DNAJC3, DIPK1A, NUDT9, SUPV3L1, CPLX3, RTL8A, IL1RAPL1, ANXA8L1, DSE, MRTFA, CIRSR, PLEKHA1, PXDC1, RFTN1, RAB11FIP2, FAM131B, GPATCH2L, NFKBIL1, WDR47, SNAPC2, PHLDA3, H2BC3, GCC1, RSRC2,
KDM7A, GNAO1, H1-5, GPR87, KIAA0408, CSPG4, AIPL1, SNX13, TRIM13, H1-2, ETV6, ZNF804A, GTF2E2, ZG16, PRRC2C, ADAP2, TUT7, CSK, ATP6V1D, FRMD4B, PEA15, CLPX, MICAL2, ELAVL4, BAIAP2,
MICAL1, RAC2, TCF7L1, TNFSF18, MMP24OS, CACNA1C, NPC1, MARK4, ATOSB, TULP3, SQSTM1, TPD52L2, SCN3A, ARID4B, ZNF365, C1QL1, DCUN1D2, ATP6V1H, ZNF74, RND3, ADORA2B, ZNF780B, MOK, LCOR, RRAGA,
PPP1R13L, TAS2R10, GPATCH8, PELP1, BRD1, KRTAP9-9, UFM1, KLF7, WAC, PLXNB2, SH3GLB1, ZBTB3, SYNPO, POLM, DNAJC5, MED9, C5AR2, STYK1, DNAJA1, ANKRD12, ICAM5, KRT81, DYRK3, SAMD14, CAMK2N1,
CARD9, PHLDA2, MAFG, P2RY10, KRT86, TGFB2, CYCS, BARX1, FRRS1L, MED8, NOL3, TXNL4B, LRRTM4, ZFHX3, RMC1, TBXA2R, LGMN, PPY, MS4A12, GUCA2B, C2CD2, IGFBP3, ZNF133, LOC127933115, PPM1A,
DOCK5, UBE2Q1, MYO1D, HOMER3, GCNT4, CCDC186, CNPPD1, RPS6KA2, PTMS, LOC122526780, C2CD2L, IL2, IMPG1, MMUT, ZNF286A, RANGAP1, IER3, CNKSR2, FEZF2, MAPKAPK2, NUAK2, MGRN1, BACH2, CERT1, RTCA,
DRAP1, TIGD6, BANP, SMG5, HSPA1L, FICD, DGKB, VHL, CCDC28A, IL37, ZNG1A, COLEC10, MLNR, STRN4, ARL8B, MAP1LC3B, ZBTB16, ANGPT2, RASA2, BTC, GLRA3, AARS1, VPS28, FILIP1L, IL10RA,
PRDM9, TEX10, DNAJB5, B3GNT3, PRMT8, DCTN6, HDAC5, NXPH4, CCDC92, SP100, ZBTB48, TMEM50A, TBC1D2, DNTTIP2, ARFGAP1, ADGRB3, PDE6C, NXPE4, B3GALT4, HOXA2, KIAA0930, MROH9, KCNG1, PPM1E, TRIM62,
EIF1, RGS16, GABARAPL1, SEC24C, MRPS10, SSH1, ARHGEF7, FOXF2, TRPC6, VAMP2, PLPP6, SNAP29, HNRNPH3, PLEKHO2, CEBPB, SIRPA, LRP1B, PTPRS, ZNF362, SNW1, FAM246A, GSDMB, ZFYVE26, USP53, OSER1,
BMPR2, CLDN14, IFNA5, HPCAL4, YPEL5, GNL3, H2BC15, SAP30BP, PRKG2, TM6SF1, ADM, CDH6, GPR85, RIPK1, AQP8, SEPTIN4, TJAP1, EGFR, ATF6, KLHL4, FIP1L1, ECM1, OSBPL3, CALM3, LY6H,
ODR4, UBE2O, DYNC1LI2, ANXA1, CASS4, SYNJ1, PRKRIP1, SLC36A1, FETUB, EXT1, FOXJ2, RYBP, FPR3, HLX, MIER2, SORBS3, LOC100996750, IGFALS, ZNF609, WNT5B, PLGLB2, LRRC8E, ADRA1A, ZDHHC7, SNAI2,
TRIM49B, SKIL, NHERF2, HECTD3, SETD5, CLCN6, HINFP, ZNF234, CDC42EP3, POU1F1, LOC100652777, ZXDB, OSGIN2, GPATCH1, RASAL1, NKIRAS2, CLEC5A, AKT3, TBC1D22B, KLRC4, GBX2, TSPAN15, AVPI1, DKK3, MAPRE2,
MCF2L2, PTPRF, HSD3B2, WDR41, TDP2, PER1, PLD3, HABP2, MXI1, FGF5, OR2B2, MSMB, ABCG1, RAD21L1, MAPK7, TTBK2, ZC3H7A, TMEM212, HMG20B, TYW1, INHBA, MVP, SLCO3A1, USP3, ZNF674,
KRTAP2-3, SLC30A4, DCTN1, H2BC14, PKD2L2, CDH9, PIGU, SYF2, BBC3, ESM1, SCG5, ADAM9, PLA2G2F, UBR2, DLGAP4, LPA, CD55, MKRN3, SRSF4, KLF9, LMX1B, ID2, PTGS2, FOSB, SEC24B,
WNT7B, PTGER2, TMBIM1, ZSCAN9, PTPN7, SPACA1, ANXA11, GYS2, KIF5A, SEMA3E, MTCH1, DMTF1, SMG1, SCN11A, RGS5, KRT12, ITPKC, S100G, HRK, SV2B, KCNV2, OSBPL2, ADRM1, SUGCT, HPCAL1,
TAB2, OCLN, P3H2, TAB1, BRDT, MC5R, CCNH, JAG1, EPHA5, MINAR1, ADAM23, ANKMY2, CPM, CYSLTR2, ZNF768, PACS1, NRXN3, SNAP91, MBNL2, CDC5L, BPGM, ZFAND5, TRIM36, ZNF157, MAPK12,
CNTNAP3B, STX12, KCTD5, SEPTIN5, B3GALT5, CBX4, AP4E1, EIF3L, PNRC1, DRD1, CREB3L2, STARD8, GCNT2, PIP5K1C, SPRED2, OR3A2, FKBP4, ARHGDIB, HTR2A, TAF1C, SYNGAP1, HIVEP2, CSRNP2, SPAG9, FBLN2,
CLK3, FAM135A, TPPP, TRHDE, HCRTR1, CDKL3, TRIM23, BICRAL, GFM1, WASHC5, CAMK1D, ICOS, RIPPLY2-CYB5R4, DCX, SPATA1, TSPYL2, TGFB3, PPEF2, SSX1, ALDH1A3, FBXO28, RNLS, BRD2, HSPA13, GPKOW,
PRKG1, KLHL24, ULBP2, ZBTB7C, ATG5, BGN, GNL1, H3C7, HS3ST2, ABL1, ALOXE3, CAMTA1, AMPH, TOB2, RAPGEF4, KCNA4, SLC25A28, SFXN3, SLITRK2, XPNPEP1, INTS6, SLC25A30, KIF24, DMPK, RBFOX2,
HUNK, FAABTP, SS18L1, LMO3, PYY, H1-4, H2BC4, RRS1, NPHP1, ANP32D, MAPKBP1, TRAPPC14, MAGEB3, H2BC11, E4F1, NCAN, VPS37B, MEF2D, NME8, PPARGC1B, LRRC19, MYO16, NKX6-1, CEMP1, ASCC1,
PTPRC, TAOK3, RBM34, MON1B, ULK1, CSRP1, SOX14, NALF2, SECISBP2L, ARMCX5-GPRASP2, ZNF80, PTPN1, BDKRB1, NTRK1, MORC1, PTPRE, FMNL1, TRIM11, SERTAD3, MSLN, ZNF250, TRIM56, PLAAT2, PGM3, ABL2,
DNAI4, OLR1, DGKA, RUNX2, DDX27, SPICE1, DBN1, PURG, GPR50, ADGRD2, SPIN2A, HBP1, SPRYD7, ZNF75D, TAS2R9, MSR1, AP1G1, AXL, PELO, EPHA2, DIRAS2, ZNF263, HPSE, CEP70, CDH8,
ELL2, UTP25, NHLH2, ADRA1B, RPF1, LHCGR, RAI14, CTNNA1, CCRL2, ZNF585B, PSPC1, TRPM2, PCSK2, CCDC181, CHRNB4, TNFSF9, ZNF514, SPOCK3, YTHDC1, GNRH1, IQCC, TCF21, IRX4, SCHIP1, EPAS1,
ESS2, MTMR7, VN1R1, STEEP1, RYR2, R3HCC1L, NCOA3, TBKBP1, UFD1, NUCB2, MAP3K14, NRP2, HERC4, SLC12A5, ZCCHC14, PHF3, MN1, KCNK5, FLT1, PDGFB, QTMAN, MRPL37, ITM2C, RIT2, ITGA2,
ZNF81, RBBP6, H2AC19, RAB3B, WDR26, INSL5, IQGAP1, EPX, ELAVL2, EHD2, BLNK, FMO3, CCDC121, RBPJ, LRRTM2, CDX2, GJB5, ZBTB10, ADAM2, DNAJC28, MMP2, FAM13C, PEDS1, POLH, TOMM40,
MUC1, MYOF, NUDT11, F11R, WIPI1, PDE8A, SNPH, SPO11, SEL1L, MAP3K2, PLXNA2, SEMA3D, ZNF442, ATF4, ZNF148, DUSP14, HTR1E

Decreased expression (693):
DHRS7 ZNF586 ETFB SLC5A6 TCTN1 UBE3C ABCB6 B4GAT1 PCCB PGM1 PARP1 PROS1 LBR CD320 PRCP LSM6 STUB1 MRPS16 SKIC2 MRPL12 INTS3 STMN1 NNT HACD3 GLOD4
ZDHHC6 POLE2 GTPBP8 CDK4 TRAPPC3 SCCPDH C2CD5 MRPL19 GAA PLEKHJ1 G3BP1 CNDP2 TIMM9 NIPSNAP1 CRYZ PSMG1 ADI1 CCNA2 DECR1 PGAM4 AKR7A2 TARBP1 RUVBL1 STAMBP PSRC1
CD58 HSD17B10 PSME1 PAFAH1B3 RPIA ANXA7 AMDHD2 FDFT1 MELK COG7 LDHD CDK1 SDHB AKAP8 ALDOC TMEM109 GALE COG4 POLR1A TCERG1 TLCD3A FIS1 STAT1 CDC20 ISOC1
LRPAP1 ERBB2 PLS1 ARFIP2 PCBD1 TOP2A HMGA2 POLR2I STK25 AGL PSME2 PKIG PLOD3 TRMT61B RXYLT1 GTF2A2 BIRC5 LAGE3 CDC25B HAT1 FGFR4 PIP4K2B HEATR1 MTCH2 PUF60
USP6NL TMX1 SLC37A4 HDAC2 RBBP4 MRPS7 POP5 HDAC1 IFRD2 SNX17 ITGAE CRTAP DERA ACOD1 ZNF587B ENDOG RPA3 NLRP2B PXMP2 SPAG4 TSPAN3 CHEK2 ASF1B DAG1 UROS
ZNF443 SUV39H1 PNKP MED28 KYAT1 GCSH DCTD ATRAID RNPS1 POLA1 LOC128031832 ELAVL1 AGMAT CPNE3 MYBL2 PMPCA KDELR2 ALG6 TSPAN6 PPA2 LOC112694756 DTYMK PLK1 MRPS2 FKBP3
TMEM126B ADO TSEN2 MYCBP SELENOF BLMH IDE TMEM147 ARID5B NIT2 CCDC86 PRMT1 MARCKSL1 METTL8 DMAC2L TCEAL1 NUP85 ANAPC5 CHPT1 SLC35F2 LYPLA1 TFDP1 EIPR1 ICAM3 KIF14
DLGAP5 SORD GET1 MRPL11 MACF1 ANAPC15 SCAND1 ACP6 RMDN1 TTC27 IARS2 PEPD PCM1 PDLIM1 APEH ZNF134 GTF2H5 PPIC SLC27A5 SLIRP PFKFB4 GFUS CCT7 SLC30A9 GDF15
COG2 ANAPC1 PIGG BCKDHB UBE2M BDH1 SNRPF MAPKAP1 MGST2 HMGCS1 NHP2 RSU1 DDB1 XPO1 POLG2 TMEM106C ATP6V0B ERO1A TARBP2 SEPHS1 U2SURP MRPL16 SRSF9 SOAT2 NDUFA3
MAD2L1 PTCD3 UGT2B28 HDAC3 S100A9 PREB RFC5 PGRMC1 CARS2 GSTM5 CCNB2 AGBL5 TSPAN4 KDM1A PHKB GYS1 SAMM50 CENPS-CORT DHCR7 AGPAT5 ALDH1A1 SKIC8 TUFM PPP1CA SPDEF
NENF SRSF3 POLDIP2 BST2 BCAS3 STXBP2 FLOT2 GCA GDE1 SLC38A6 OLA1 SLC25A10 KLHDC2 PIH1D1 ACOX2 NAP1L4 QPRT PRPS2 VMP1 QDPR POLR2L WDR77 LSM4 HNRNPH2 TCEAL4
UQCRQ NUDT6 SCARB1 MRPL42 TTC12 SS18L2 RIOX1 ATP5MC1 CHST2 ERH SIRAL2 GLB1 PPP2R1A TRIP13 MYO5C TMEM38B GAS2 ODF2 UQCR10 ZNF544 TSKU EGF PGAP2 SACM1L BLVRA
PRUNE1 SNRNP25 IMPA2 BLCAP LYRM1 ANP32A TBX2 ICMT MRPL23 DHRS4 CCDC90B THAP11 CHEK1 UXS1 OIP5 NUP37 UBL5 CHAD IFT81 TASOR GSTM2 APOM ZDHHC24 GOLPH3 ATP5IF1
BBS1 ERBB3 MEMO1 KBTBD4 CEBPA NEK4 TP53RK UBE2C PRPF31 QTRT1 MYL6B SELENOT ZNF211 TRAPPC12 PTGDS COQ4 TCTN3 MCTS1 MAGT1 TIA1 DPP3 APPL1 KANSL1 ATP5MF S100A13
POLR2G MAPK1IP1L TMEM134 ZNF761 HADH DNM1L HSDL2 HSPBP1 ABCF3 NSMCE4A ZNF551 GEMIN6 BZW1 RPP38 MRPL3 PCK2 MRPL30 LANCL1 TPM1 NDUFS3 GSTM3 PTP4A2 TRAP1 NDUFA1 MRPL17
PYCR1 COQ3 INCENP LRRC20 FOXRED2 ITGB3BP HOOK2 MSRB2 TMEM97 POMGNT1 NME4 ATP5ME PDIA6 TKFC NCOA1 COX5B TESC SRSF1 C1S SEC61A1 EIF3I UGDH MPZL1 DSG2 MRPS30
PDF CDKN3 EML4 EVL FKBP10 FBXO7 EMC9 WDR43 VRK3 HSD17B12 PEG10 MYBPC1 MRPS15 GALK1 CBX3 VBP1 PDIA5 VRK2 SNRPG MAP7 LSM5 COX11 TBC1D10C CENPA HSPB2
NCBP2 TBC1D4 LSM2 FUBP3 ENOSF1 SSNA1 GAMT PIGN SLC2A6 SIRT3 MRPL35 EXTL2 DCPH1 GLRX5 DYNC2LI1 RPS29 DARS2 NDC1 GSTA4 TMEM267 PPP4C SRRD STT3A INTS13 TMEM9B
RYK ASB9 ABCE1 PRMT3 TFB1M RUVBL2 UBR7 NAE1 SRSF2 ALAD PCDHGA3 PSMD10 CPVL ECHS1 HMMR EED TMEM135 NUS1 APOH ZNHIT3 METTL9 TMBIM4 STX10 DNAAF2 CARM1
TFF1 NFS1 LIPT1 JPT1 PFAS ALG8 UBE2N PYGL RBMX OSGEPL1 RGN NUP210 DPM2 MAP4K4 HSD17B11 ZNF419 ALDH18A1 ZNF32 UBAC1 YIF1A TMPO TRPC4AP CNPY2 RACGAP1 MAGED1
LYRM9 ECH1 RWDD3 PEBP1 TMEM161A CETN3 MAP3K4 NPM3 KDELR1 KIF2C STOML2 HYAL2 MAP2K2 RNF4 AP2B1 FAM216A SUB1 TRIM28 ZNF274 GCDH CYFIP2 OXSM UNG DNMT3B CDK6
GPS1 AK4 GATM CHURC1-FNTB ACP5 CENPX PIERCE1 MTG1 SIAH2 CASP8 NELFB TSEN34 NUP62 ZNF8 LRIG1 BOLA1 CNIH1 WASHC3 POLA2 PMS1 TTC28 GTF3C4 LYSET SDHD TOR3A
CH25H NARS2 EMC6 KDM3A NDUFB6 TIMM8B EDC4 CAPRIN1 MEAF6 PRPSAP1 PPIH PAICS PRKAG1 BOLA2B RESF1 DUSP13A MCUB NDUFAF3 TMEM165 MPPE1 TTC38 ENPP2 NDUFB3 TMEM14B TRAPPC4
MACROD1 C5 BLTP2 NLRX1 NUP160 RFC2 NME5 ZNF587 SERPINF1 RHBG UNC119B KHK COA4 UBE2G2 KIAA0319L SH3D19 GGCX SLC39A6 SNRNP40 HP1BP3 SLC66A3 ZNF518A SLC25A46 NDUFA8 DLST
CCS TZMP1 ABHD14A LMNB1 AGO1 LARS1 PDSS1 GSTK1 LUM UXT SLC25A20 COL6A3 GLB1L2 FASTKD3 LMAN2L LSM7 SLC27A2 SPTAN1 EIF4E CETN2 SET NSD2 NAALADL1 CAAP1 TDP1
LYPLA2 TSPAN13 SELL TSPAN31 ALDH3B2 GLRX3 DIXDC1 MSMO1 PAGR1 MSL2 ZFP30 HLA-DRB4 BRD3OS BATF3 FIBP MAT2A ACSF2 MSRB1 TMED10 RPS4Y1 SERPINI1 ZMYM1 GYG1 GTF3C2 DHFR
NCAPG2 TIMELESS UTP20 PAXIP1 HEATR3 PTOV1 SPAG16 PARPBP NUTF2 HSPA14 PPP2R3C SPAG5 PEX2 TIPIN VKORC1 BMPR1A AZGP1 ARPC1A RPH3AL CNNM3 SUPT16H RABEPK IFT25 KEL CSTF3
GOLGA8A ISOC2 ECI2 TEX264 MBNL3 PIGF CDKN1B CLPB FAF1 PON2 ZNF665 FASTK SDHC BLOC1S1 SMIM10L1 TUBA3E COPZ1 ANKRD17
